# Drug-Tolerant Persister Bt474 Lapatinib GSE84896 1

Organism: Homo sapiens
Source: Enrichr library RNAseq Automatic GEO Signatures Human
Set type: genes differentially expressed between conditions of a GEO RNA-seq study

Up-regulated or higher (250):
ZNF37BP, DNM1, ACADSB, SKIL, L1CAM, N4BP2L2, ING4, ANKZF1, ABCA5, OLFM1, ATP8A1, SMAD9, ADAMTS13, RASA3, LDLRAD4, RGS11, BBS1, ZBTB25, BACH1, RAB31, GOLGA6L5P, ABTB1, MATN2, ZNF251, CCDC180,
TRAF1, FAM111A, AHSA2P, MT-ND6, CAMK1D, TPPP, MMP16, VIM, SFXN3, ANKRD13A, FSTL1, IGFBP3, SEMA5A, RAB11FIP1P1, CCNG2, PDK2, OSBPL9, TCP11L2, RAB6D, TRPA1, THBS1, SH3GLB2, GPNMB, PCMTD2, HDAC5,
ACKR3, TESK2, SHISA2, CD47, THBS3, FBXL20, GIGYF1, HERC2P3, RYR3, SNX33, C1QTNF3, RAB6C-AS1, CERK, ABHD4, TWIST1, ZNF83, MBTPS1, FOXN3, RASSF2, MAPT, MXD4, CLK4, HSD11B2, PMEPA1, FYB2,
GGT7, SLC25A27, FAR2P4, TRIM29, FOSL2, INPP4B, GFRA1, LRRN1, TGFBR2, GBP2, COL12A1, CYP4F3, ZDHHC11B, TRIM2, PHLDB1, TRAK2, PGM5, ZNF516, IGF1R, AP000769.1, GABARAPL1, GTF2IRD2, MXI1, PIK3IP1, CREBRF,
GPM6B, EPOR, INSR, EPHA4, ENTREP1, TACC1, RP1, RP4-800G7.2, HSPB8, CLK1, B4GALNT3, GOLGA8B, RETREG1, FAR2P1, PRKG1, CACNB1, AMY2B, FRAS1, STON1, PSG4, GTF2IP1, HBP1, SLC7A2, PCMTD1, LOXL4,
SOX6, SYNPO, COL28A1, SOCS2, FOXO4, AGO4, CASTOR3P, RBFOX2, EZH1, ABCC5, MLXIP, SMPDL3A, EFNB2, CEMIP, MAN1A1, TENM3, HGSNAT, WASHC2C, CALCOCO1, CCDC85A, SELENOP, MVP, IRS2, ANTXR1, SCART1,
ERBB3, MUC20, SLC39A10, TTLL3, PGR, HERC2P2, CYP1A1, DNMBP, PTGER3, GTF2IP4, IDUA, COL7A1, GPER1, ADCY1, PCDH7, VWDE, GPR146, PALLD, YPEL1, FOXP2, CYP2E1, KLHL21, SEMA6C, SNED1, NUMA1,
TMEM43, OPTN, STOM, TSC1, FURIN, HSD17B11, CRIM1, YPEL2, SCNN1G, ZBTB20, C8orf44, OGT, CAMK2B, PNRC1, BLNK, RNPC3, MSRB3, IRS1, MYH14, YPEL3, PTPRU, PLCD3, NPY1R, C14orf132, MYO15B,
RXRA, RALGDS, CDON, GOLGA8A, ALDH3A2, FBXO32, CALHM2, SPTB, KCNJ13, NRP1, NXPH3, RBL2, APBB2, MTERF4, TSPOAP1, ALS2CL, TGFBR1, FAR2P2, SDC2, FGD3, CTDSP2, ATXN3, BMF, HRK, RAI2,
ADHFE1, SYBU, EFNA1, SMAD6, CFAP70, LAMA3, KCNAB2, IL11RA, SCIN, KLHL24, RSRP1, TMC4, PAWR, GATA3, EPHA7, SUSD3, STRC, WDR81, WHRN, MBOAT2, SULF2, CEACAM19, TUBA1A, WDR19, DNAAF9

Down-regulated or lower (250):
SMC4, LRRC59, KIF14, PRC1, AZGP1, MCM6, CLCA2, RET, NUF2, ZWINT, CEACAM5, CDKN3, KIF20B, NDC80, CCNB2, HMGCS1, RRM2, PKMYT1, AURKA, POLQ, DUSP4, TC2N, FAIM2, NUDT1, KIF2C,
KNL1, MUCL1, OIP5, CXCL17, MGP, APOBEC3B, ESCO2, UHRF1, RAD51, B3GALNT1, SGO1, STARD4, LY6E, AURKB, C2CD4A, CRABP2, HMGB2, TOP2A, EXO1, ECH1, CDCA8, ARHGAP11A, E2F1, LDLR, RAD51AP1,
ASPH, KIF4A, CDCA7, KPNA2, ANLN, WSB2, NCAPH, KMO, FASN, DHFR, BZW1, INCENP, CDCA3, DHCR24, CDC20, LDHA, S100A16, MARCKS, DHTKD1, MCM10, CADPS2, TENT5C, PIF1, BIRC5, KIF11,
CST4, CENPU, RRM1, SACK1D, TACC3, DTL, DLGAP5, TGFB3, MCM5, CHAF1A, BUB1B, SAPCD2, TTK, TCF19, LRRC26, RTKN2, FHL2, AGR2, CKS1B, FANCD2, LBR, TSPAN13, TFF3, CDK1, CEP55,
DNMT1, PLK1, ST3GAL1, EMP1, IDH2, FOXM1, MELK, CENPF, SGO2, CDC6, MKI67, CENPN, TIMELESS, CENPE, TM4SF1, SPAG5, RELT, ACSL3, EBP, MCM2, RNASEH2A, DSCC1, ANO1, ESPL1, POC1A,
CIT, MCM7, KIF18B, PYCR1, CCNA2, MUC5B, UBE2S, ABCA12, GGCT, SEC24D, SKA2, PTTG1, ATAD2, KIF15, MVD, CDC25A, CEACAM6, CDCA2, ECT2, UBE2C, TPX2, CDC25C, LMNB1, GGT1, NCAPD2,
KDELR3, PIMREG, SLC12A2, RMI2, TK1, KIF20A, CEACAM7, TUBA1B, CENPI, H2AX, BPIFB2, PCLAF, ZNF367, PBK, PRR11, TYMS, BLM, MAD2L1, NUSAP1, CCNB1, KIF18A, CKAP2L, IQGAP3, KNSTRN, WDR62,
PPP1R1B, DDIAS, MDK, FIBCD1, ORC1, NCAPG2, GGH, CDC45, ASF1B, GTSE1, CDCA5, DUSP6, S100A14, B4GALNT2, HMMR, HJURP, TMPO, SKA1, ASPM, SCD, SCGB2A2, KIF23, PADI2, GMNN, TROAP,
HELLS, RACGAP1, SHCBP1, FADS1, DCXR, UBE2SP2, SLC1A5, FADS2, SKA3, LMNB2, ACTB, TUBA1C, ZNF695, BMP7, SLC16A14, GNPNAT1, TUBB, BUB1, POLA2, TRIP13, DEPDC1, DTYMK, MUC5AC, SLPI, GINS2,
RFC2, S100P, CDT1, SCGB1D2, KIFC1, CCNE2, FEN1, NCAPG, NEK2, CKS2, CENPA, FAM111B, PCNA, AC007325.2, GALNT7, TUBG1, H2AZ1, PPIF, FANCI, MYBL2, EME1, CRAT, BRI3BP, ACTG1, SRARP

Study: GSE84896
